Organism: Homo sapiens
Source: CM4AI KOLF21J CRISPRi Gene Perturbation Atlas, Harmonizome

Up-regulated genes (251):
ABCC9, ABCG5, ADTRP, AKR1C1, ANPEP, APBB3, ARAF, ARHGAP25, ARID5A, ARMCX4, ASB2, BBS2, BCAS4, BMP8A, BTN3A2, C12orf42, C1orf122, CA1, CA14, CAMKK1, CASP5, CCDC158, CCDC62, CCDC92, CCL15,
CD52, CDCP2, CEL, CFHR3, CHD5, CHI3L2, CHL1, CHM, CHST4, CHTF8, CILP, CISH, CLEC6A, CLIC5, CNIH4, COL22A1, CRK, CSF1R, CTSO, CYP4F12, DCLRE1B, DEPP1, DNAH8, DPP7, DUS2,
EGFLAM, ELAVL4, ELFN2, ENTPD2, EPOP, EQTN, ESCO1, ESR1, ETV2, EVI2B, F10, FAM229A, FERMT2, FMNL3, FOXS1, FZD1, GABRR3, GAD1, GAD2, GADL1, GDF5, GET4, GJD2, GOLGA8M, GPBP1,
GPR12, GPR151, GPRC5A, GPRC6A, GPRIN1, GRIN2C, GSTT2, GUCY1A1, H1-6, H2BC17, H3C14, HCST, HELQ, HGD, HIVEP1, HK1, HLA-DMB, HMGN3, HSD3B7, IFFO2, IFIT1B, IFITM10, IKZF3, IL17RA, IL17REL,
IL23R, INPP5K, IQCJ, IRF7, ITIH2, IZUMO1, KCNA7, KCTD21, KLHL6, KLRD1, LBP, LEMD3, LHX2, LHX6, LMO1, LOC124902694, LONRF3, LOXHD1, LPA, LTC4S, LURAP1L, LYG1, MAP3K7CL, MEIKIN, MEIOSIN,
MFAP5, MINAR1, MIOS, MMP28, MPIG6B, MPP4, MS4A4E, MSR1, MYH2, NAIP, NCK1, NDUFB2, NFE2L1, NFIX, NGB, NKPD1, NLRC5, NOL3, NPIPB7, NR1I2, NTRK1, NUMBL, OPRK1, OR13G1, OR14A2,
OR2A1, OR2A14, OR56A3, OSGEPL1, OTX1, OXSM, PCDHAC2, PCDHB9, PCDHGA8, PCED1B, PDGFRA, PGAM5, PKHD1L1, PKLR, PLA2G4E, PLPP7, PNCK, POLE4, POLR2L, POSTN, PRDM13, PRMT2IP, PSMB10, PTGS2, QNG1,
RAB24, RASA1, RASSF10, RBIS, RGPD1, RGPD8, RNPS1, ROPN1B, RPA4, RSPH10B2, S100A5, S1PR1, SACK1A, SAMD10, SARAF, SCN2B, SERPINA5, SERPIND1, SERPINE3, SF3B2, SFN, SH3BP2, SHISA3, SHLD2, SLAMF1,
SLC12A3, SLC22A13, SLC35B1, SLC46A1, SLC6A2, SLX1A, SMC1B, SMIM17, SMPD1, SMPD3, SOX14, SOX18, SOX7, SPATA25, SPDYE21, SPIN2A, SPMIP1, SPRR2F, STRC, SYNPR, TAF7L, TCEANC, TEX13D, TEX48, TGM6,
TICRR, TIFA, TLE6, TM4SF1, TMEM236, TMPRSS7, TNIP3, TNNC1, TTC16, UBE2E1, UBTD1, UBXN7, UPK1A, URB1, WDR12, WDR70, XRCC6, YIPF7, YPEL4, ZNF233, ZNF445, ZNF467, ZNF540, ZNF543, ZNF98,
ZP2

Silenced gene: SUGP1
